Organism: Homo sapiens
Source: Enrichr library LINCS L1000 Chem Pert
Set type: genes differentially expressed after treatment with a drug or compound
Resource: https://clue.io/

Up-regulated or higher (98):
- ABCA5 (ATP binding cassette subfamily A member 5)
- ADAMTS7 (ADAM metallopeptidase with thrombospondin type 1 motif 7)
- ADCY2 (adenylate cyclase 2)
- ADH5 (alcohol dehydrogenase 5 (class III), chi polypeptide)
- AFF1 (ALF transcription elongation factor 1)
- ALDH2 (aldehyde dehydrogenase 2 family member)
- ALDOB (aldolase, fructose-bisphosphate B)
- AP2S1 (adaptor related protein complex 2 subunit sigma 1)
- APEH (acylaminoacyl-peptide hydrolase)
- ARHGAP19 (Rho GTPase activating protein 19)
- ARHGAP33 (Rho GTPase activating protein 33)
- ARHGAP35 (Rho GTPase activating protein 35)
- ARHGEF3 (Rho guanine nucleotide exchange factor 3)
- ARID5B (AT-rich interaction domain 5B)
- ASMT (acetylserotonin O-methyltransferase)
- ATP11A (ATPase phospholipid transporting 11A)
- ATP1A1 (ATPase Na+/K+ transporting subunit alpha 1)
- ATP2B1 (ATPase plasma membrane Ca2+ transporting 1)
- ATP6V0E1 (ATPase H+ transporting V0 subunit e1)
- BIRC2 (baculoviral IAP repeat containing 2)
- BRS3 (bombesin receptor subtype 3)
- C5 (complement C5)
- CALU (calumenin)
- CAPN10 (calpain 10)
- CASP1 (caspase 1)
- CAV1 (caveolin 1)
- CAV2 (caveolin 2)
- CCKAR (cholecystokinin A receptor)
- CCL25 (C-C motif chemokine ligand 25)
- CD44 (CD44 molecule (IN blood group))
- CDK10 (cyclin dependent kinase 10)
- CEP72 (centrosomal protein 72)
- CHRNA9 (cholinergic receptor nicotinic alpha 9 subunit)
- CLDN7 (claudin 7)
- COLQ (collagen like tail subunit of asymmetric acetylcholinesterase)
- CRBN (cereblon)
- CRLF3 (cytokine receptor like factor 3)
- CUL9 (cullin 9)
- DCAF11 (DDB1 and CUL4 associated factor 11)
- DDX31 (DEAD-box helicase 31)
- DICER1 (dicer 1, ribonuclease III)
- DPM2 (dolichyl-phosphate mannosyltransferase subunit 2, regulatory)
- EHD2 (EH domain containing 2)
- EMC7 (ER membrane protein complex subunit 7)
- EN1 (engrailed homeobox 1)
- EPS8 (EGFR pathway substrate 8, signaling adaptor)
- EXD3 (exonuclease 3'-5' domain containing 3)
- EZH2 (enhancer of zeste 2 polycomb repressive complex 2 subunit)
- FAIM (Fas apoptotic inhibitory molecule)
- FAM149B1 (family with sequence similarity 149 member B1)
- FBXL12 (F-box and leucine rich repeat protein 12)
- FERRY3 (FERRY endosomal RAB5 effector complex subunit 3)
- FOXF1 (forkhead box F1)
- FOXJ2 (forkhead box J2)
- GABRB3 (gamma-aminobutyric acid type A receptor subunit beta3)
- GFAP (glial fibrillary acidic protein)
- GOLGA2 (golgin A2)
- GPATCH1 (G-patch domain containing 1)
- GUCY1B1 (guanylate cyclase 1 soluble subunit beta 1)
- GULP1 (GULP PTB domain containing engulfment adaptor 1)
- HDC (histidine decarboxylase)
- HEMK1 (HemK methyltransferase 1, mitochondrial release factors N(5)-glutamine)
- HIGD1B (HIG1 hypoxia inducible domain family member 1B)
- HNF4G (hepatocyte nuclear factor 4 gamma)
- HSD17B11 (hydroxysteroid 17-beta dehydrogenase 11)
- HSP90B1 (heat shock protein 90 beta family member 1)
- IGHM (immunoglobulin heavy constant mu)
- ITGB3 (integrin subunit beta 3)
- KIF5C (kinesin family member 5C)
- MNAT1 (MNAT1 component of CDK activating kinase)
- NOS3 (nitric oxide synthase 3)
- NPBWR2 (neuropeptides B and W receptor 2)
- NPC1 (NPC intracellular cholesterol transporter 1)
- NQO2 (N-ribosyldihydronicotinamide:quinone dehydrogenase 2)
- NR2F6 (nuclear receptor subfamily 2 group F member 6)
- NRF1 (nuclear respiratory factor 1)
- NRG1 (neuregulin 1)
- PDGFRL (platelet derived growth factor receptor like)
- PHKB (phosphorylase kinase regulatory subunit beta)
- PKP3 (plakophilin 3)
- PMP22 (peripheral myelin protein 22)
- PMPCA (peptidase, mitochondrial processing subunit alpha)
- PNLIPRP2 (pancreatic lipase related protein 2 (gene/pseudogene))
- PPARG (peroxisome proliferator activated receptor gamma)
- PRKAG2 (protein kinase AMP-activated non-catalytic subunit gamma 2)
- PRPF18 (pre-mRNA processing factor 18)
- PTK2B (protein tyrosine kinase 2 beta)
- RARB (retinoic acid receptor beta)
- RPAIN (RPA interacting protein)
- SMNDC1 (survival motor neuron domain containing 1)
- ST3GAL6 (ST3 beta-galactoside alpha-2,3-sialyltransferase 6)
- SYK (spleen associated tyrosine kinase)
- TRAPPC3 (trafficking protein particle complex subunit 3)
- UTP14A (UTP14A small subunit processome component)
- ZNF287 (zinc finger protein 287)
- ZNF586 (zinc finger protein 586)
- ZPBP (zona pellucida binding protein)
- ZRSR2 (zinc finger CCCH-type, RNA binding motif and serine/arginine rich 2)

Down-regulated or lower (64):
ABCD1, ACOT7, ADAM17, ADAMTS9, ADCK2, ADI1, ADK, ADRB2, AHCYL2, AKTIP, ANKRD2, APOF, ATP6V1D, B3GALT1, BLMH, BMAL1, BNC2, C2orf72, C6orf120, CALCRL, CALY, CAPN1, CASKIN2, CCDC28A, CCL5,
CDC27, CDK1, CEACAM3, CHD3, CHERP, CHL1, CHRNA4, CLEC16A, CLUL1, COPS8, CRB1, CTTN, DDR1, DDR2, DEGS1, DNPH1, DRP2, DUSP4, ELAVL1, ESRRA, EVA1B, FKBP14, FLAD1, FZD7, GABBR1,
GFI1B, GMIP, GPD2, GYG2, HHLA1, HNRNPH2, KAZN, KDELR2, LINC01565, NGRN, STAT5B, TEAD3, TRIB1, TSPAN4

Set: CPC015 A549 6H-jtc 801-10.0
